Organism: Homo sapiens
Source: Harmonizome dataset CMAP Signatures of Differentially Expressed Genes for Small Molecules
Set type: small molecule perturbation
Association: gene-small molecule associations by differential expression of gene following small molecule perturbation
Measurement: gene expression by microarray

Increased expression (100):
TBC1D22B, PTPN12, RBFOX1, ALK, CRHR2, CPEB3, NFATC3, CFLAR, ACSM3, PRKCI, ACSBG2, NEK1, WDR55, PIK3IP1, DPY19L1P1, NAV3, R3HDM1, RGS5, RPS4Y1, RALGPS2, MBTD1, ZNF75D, PNLIPRP2, ZNF589, TUBA3C,
CNOT4, AGFG1, ZNF839, HOMER3, STAT2, TMEM63A, STON1, DBNDD1, ZNF225, TADA2A, PRDM2, TNFSF4, AKR1C4, LDB2, HTR4, NRP1, VCX2, H4C4, CCL23, MSLN, PTBP3, PPIL2, ABAT, PRIM2, TNPO2,
STS, IL18R1, ING4, ERBB4, TMC6, NR1H4, TRIO, THBD, RARG, CFAP68, TUT4, SLC2A1, FCER2, ASPSCR1, FCF1, LOC157562, KCNN1, EXOC7, ETV1, TRA2A, DSTYK, AKAP5, TBC1D2B, SYNJ1, PDGFA,
HIPK3, CA5B, NUPR1, NXF2, EDNRA, LRP1, BTRC, CNTNAP2, SGSM3, PMP2, MINDY1, SYCP2, CDK20, GLG1, TMPO, H2BC17, CHRNA9, FRMD4A, CPB2, ZBED4, ZNF137P, CLCN6, LRRN3, MAP2K5, CEP295

Decreased expression (92):
ENO3, CGA, USP19, CIDEB, IGLL1, STAB2, SAYSD1, MX1, IQSEC2, ITGAL, MTSS2, RNF126P1, UNC13A, TTLL1, MAGEF1, ALOX15B, GPRIN2, LY6D, CRLF1, USP5, GRM6, RNF125, COL9A3, TPCN1, SLC22A14,
DAGLA, PDE8B, SSTR4, PARP8, GRAMD1B, LMTK1, CD79B, ZNF222, CHI3L2, CPLANE1, KIR2DS1, PRB3, ABCB8, GTF2A1, PALMD, KRT86, GPR21, ELOA2, TINAGL1, PKD1L1-AS1, SCGB2A2, DHX35, PHC1, PDK1, IBA57,
FLT4, PARD6A, CTSF, BTF3P11, EFNA3, NAALAD2, FGF3, KIRREL1, KDM5C, PLCG2, H2BC14, RELB, BCL11B, POLL, LILRA4, IL1RAPL2, CUZD1, OBSCN, NIPAL2, SMARCD3, BST1, TMEM212, ENOX1, ONECUT2, SPSB1,
AGMAT, BDNF, MNMIP1, TRMT9B, ARC, ADAMTS1, IL17RB, RAB36, OR7E156P, GUCY1A2, CNGB3, PLXNB3, KHDRBS2, APOC4, RPP25, CCDC71, ERO1B

Gene list: levobunolol-4016
